# HRAS

Organism: Homo sapiens
Source: Harmonizome dataset CM4AI KOLF21J CRISPRi Gene Perturbation Atlas
Set type: gene perturbation
Association: gene-gene perturbation associations by differential expression of gene A following perturbation of gene B
Measurement: gene expression by RNA-seq

Harvey rat sarcoma viral oncogene homolog. This gene belongs to the Ras oncogene family, whose members are related to the transforming genes of mammalian sarcoma retroviruses. The products encoded by these genes function in signal transduction pathways. These proteins can bind GTP and GDP, and they have intrinsic GTPase activity. This protein undergoes a continuous cycle of de- and re-palmitoylation, which regulates its rapid exchange between the plasma membrane and the Golgi apparatus. Mutations in this gene cause Costello syndrome, a disease characterized by increased growth at the prenatal stage, growth deficiency at the postnatal stage, predisposition to tumor formation, mental retardation, skin and musculoskeletal abnormalities, distinctive facial appearance and cardiovascular abnormalities. Defects in this gene are implicated in a variety of cancers, including bladder cancer, follicular thyroid cancer, and oral squamous cell carcinoma. Multiple transcript variants, which encode different isoforms, have been identified for this gene. [provided by RefSeq, Jul 2008] (NCBI Entrez Gene Database, 3265)

Increased expression (193):
CD300LF, FGF21, ITGBL1, SCIN, TSPAN8, GPBAR1, LY6H, LPO, GUCY2F, UNC93A, SPATS1, ADRA1B, THEMIS, RBP4, SERPINB8, RNASE9, DNAJC5G, KCNJ5, NRAP, TKTL1, TNFSF14, TCHH, SERPINA11, IGFL3, CAMP,
TNFRSF6B, TEX13A, FOXA2, HES5, ABHD16B, PAX3, ARHGAP36, HBZ, MISP, CPB1, KCNE4, SMIM5, LRRC71, SLC28A3, SULT1A4, EDDM3A, ABCG5, SFTPC, GIMAP5, DIRAS2, TNFSF18, TLX2, ASB12, B3GNT8, SDR9C7,
FBXL8, ABCA9, GATA5, MS4A5, ASZ1, WNT9B, CCR4, PRR4, INSRR, OR52E5, ADRB1, FAM240A, TMA7B, H1-8, DUSP29, DIPK1C, SPATA46, COXFA4L2, HOXC13, GLP2R, KLRF2, GUCA1C, GPR4, GJA4, TMPRSS11F,
CD6, PCDHA8, CHRND, MS4A4E, TBX20, TBX22, NHLRC4, CATSPER3, CD48, OR7C1, GGT5, GGT6, KLHL33, DNMT3L, CIMIP7, RNF133, SERINC4, A3GALT2, EPGN, LRCOL1, SIDT1, OR9Q1, SIRPG, SPATA9, PLA2G4E,
PLA2G4D, CYBB, LY96, KIF4B, NTSR2, PALM3, PALMD, P2RX2, CPSF4L, ADORA3, NPBWR1, EHF, CERKL, CSTA, CLEC4D, LCT, OR56A3, IL36R, NUPR1, EVPLL, SEC14L3, ALOX15B, PRRX1, FGF10, NRGN,
DBH, MNX1, EFCC1, GPR149, OR6J1, WNT2, FAM9B, FAM9C, TDO2, TTC24, GOLGA8R, CCL5, PADI1, PRSS33, GRAPL, PF4V1, ATP6V0D2, VAV1, CTRB1, IL37, MYOZ2, CHAT, PPP2R3B, EPPIN, ADSS2,
VPS37B, SMIM10, HMGB4, RRAGD, POLR1D, COL4A2, MPG, KDF1, TMPPE, FAN1, PNRC1, TOLLIP, MCUR1, KCNK1, CTSO, ADM, COQ3, SFXN2, MAP4K5, GRIA3, SMAD6, TUBG2, PLEKHA4, PDCD7, ZNF490,
PJVK, AFAP1L2, NYX, PANO1, HECTD3, SPTBN5, FGF8, ZNF98, PDPN, POGZ, NEB, ACBD4, IGFBP6, MAOA, ARV1, HVCN1, TOX, ZNF641

Decreased expression (90):
CLIC2, KYNU, LRRTM2, TMC3, ZNF441, FRMPD2, RPL3L, PCSK2, RAB33A, B3GNT4, NCR3LG1, AKAP3, ACKR2, PXT1, CTAGE9, IFITM10, TNFSF10, IL17B, MEIG1, FAM161B, RAPSN, MS4A15, GOLGA6L4, TAS1R1, GOLGA8K,
LGALS2, TSPAN19, LGALS14, ST6GALNAC1, GPR26, GRIN3A, FAM209A, GCOM1, HNF1B, CD53, OR56A4, COLGALT2, ZNF543, ST8SIA4, PPP2R3C, PLPPR3, MEIS3, NOSTRIN, ALDH7A1, CNTN2, SPMIP4, RNF128, MTERF3, EML2, CIRSR,
ZRANB2, WWP2, PLP2, C14orf119, USP28, PRDM10, TNFRSF11B, ZXDB, PRSS16, ETFDH, TEX2, HSP90B1, RASA4B, LIMD2, ZIM3, SPC24, PLSCR2, SLC71A1, RORA, SLC5A12, BEX2, JMJD4, TBP, TSPAN7, LSM12,
PRPF38A, OSCAR, ZNF114, H4C12, EPHB6, XPC, KCNB1, CPZ, HRAS, SLC35F6, PDCD2, GSG1L, RIT2, FOXN4, SLC19A3
